Galeterone
Homo sapiens, Enrichr library LINCS L1000 Chem Pert Consensus Sigs

Set type: genes differentially expressed after treatment with a drug or compound
Resource: https://maayanlab.cloud/sigcom-lincs/#/Download

Up-regulated or higher (248):
WNK1, MDN1, SEC23B, NELL2, STK39, NFE2L3, ENAH, DOCK9, DVL1, DEGS1, NOP56, MMP9, CHST15, CCL5, PALLD, BST2, LEF1, PLAT, ADIPOR2, IL6ST, GPR171, KPNB1, MLPH, MAF, KCNK3,
SEC16A, MAGEA3, SMCHD1, PRKDC, AMMECR1, CIT, SLCO3A1, GOLGA8A, TCN1, HK2, ZC3H11A, FEN1, CUX1, SMC1A, CXCL14, LGALS3BP, SLC39A6, ARHGDIB, GOLT1B, DYNC1H1, PLEKHA5, MACF1, RRBP1, POLR3G, RET,
IL7R, ATXN7, IRAK1, COL4A5, PGAM1, LUM, NFATC3, SCUBE2, GEMIN4, CDC25B, BMP2, CXCL13, INSR, ZNF638, MYLK, NCOA2, ORC6, SRD5A1, TFF1, ELAC2, UBAP2, PDE3B, COL16A1, NEFH, DKK3,
THOC2, LAMB1, P2RX5, SLC39A14, FZD10, CDV3, MCM6, ADGRF5, ABCG1, DICER1, BCAR3, CD163, WWP1, ESPL1, CCND2, COL15A1, AKAP13, SLC35D1, PICALM, GPRC5A, C4BPA, KRT18, CHSY1, AQP3, NXN,
CCDC86, SFRP1, LARP1, CCL20, ADARB1, MKI67, NUCLEOLIN, SEC14L1, ADCY9, RBM6, DHCR24, PCSK5, NRIP1, ATAD2, NBPF10, TASOR2, EIF3B, NOTCH2, KAZN, GZMA, BICD2, TBC1D4, EIF4G1, SLC23A2, FUBP1,
GOLM1, LOXL2, RBM26, ATP8B1, MCM2, PNISR, TGFBR3, ZFP36L1, RHOBTB3, IKZF1, CEACAM6, C1QA, TIAM1, PRRC2C, HNRNPA2B1, CNOT6, XAF1, CCN1, RIN2, DMXL2, ECPAS, ADAR, SON, CCT3, FNDC3B,
TMEM63A, GABRE, SLIT2, LIMCH1, LRRFIP1, FHOD1, TYROBP, MECOM, LSM5, NOP16, PUM3, TRIO, CLTA, GAPDH, RASSF2, PIEZO1, GBP1, EXT1, DNAJA1, CXCL1, SFTPB, ALDH1A3, CST7, RUFY2, KIF5B,
SYNM, IL32, CYP26B1, MTUS1, NOP2, TIMP1, TTF2, ABCC1, SLCO4A1, GNAQ, AGR2, ISOC1, ZNF160, MGLL, FBXW12, PNN, CCT6A, MAGEA12, KIF23, IGF2BP3, FOXF1, DDX10, PLCB4, PIGB, ESF1,
ITK, TRRAP, TPI1, ABCA1, IGF1, ANXA3, NKG7, ATRX, PKP2, DNMT1, VCP, DDX21, TFF3, TGM2, HNRNPR, BMP4, SLC16A6, PRKAR1A, PTCH1, ABCC5, GLS, PRG2, RANBP2, PCNA, PFAS,
ACSL1, OLFM1, SCGB2A2, BRIX1, LEPROTL1, NAV2, ITPR3, LPP, KCTD12, IL6, LPCAT1, DKC1, CAV1, ADAM9, CSNK2A1, SLC20A1, MAGEA6, PIK3C2B, LRIG1, DNA2, ZC3HAV1, FUT1, CANT1

Down-regulated or lower (243):
TXNDC9, MLF1, HSPB1, TSPAN31, ZSCAN18, CDH2, CDC20, SLC15A2, PRUNE2, FGFR4, PHYH, DLK1, LAGE3, MRPL40, SLC38A2, SKP1, DNAJC15, EIF5A, SH3BGR, TFEC, BANF1, PENK, SPINT2, ATP2B1, PFDN5,
IFT27, SNCA, COG7, DGUOK, S100A9, ELP5, CRYL1, FOXG1, ALCAM, HMGN3, CEP57, TST, HNMT, MAL, TNFAIP3, SPON1, CRYAB, FAM171A1, OSTF1, RPS4Y1, PKIG, YPEL5, CHMP6, PDE4B, CHFR,
UBE2S, KHDRBS3, UBE2M, MGST3, KLF10, AKT3, DIABLO, ANXA1, EFCAB11, EAF2, SIX3, LRRC17, CST3, ADIRF, IFT52, RNF103, NENF, EMX2, CEBPG, ADAMTS1, EIF2D, CRIP2, DDIT4, TMSB15A, CORO1C,
PI3, CNR1, BBOF1, S100A7, SCN3A, RBP1, MLH1, KYNU, MYCL, MYNN, TSPAN6, IFI6, LYRM1, ANXA4, MPC1, INPP5F, CLU, ADA2, EIF1AY, MCUR1, COPE, DDAH2, DUSP2, RUBCNL, AP1S2,
ICAM3, ICA1, RGS2, DNASE2, ZNF274, RPA3, ID4, ST14, ID1, CYB5R1, CDKN1A, LGALS3, ALDH2, CSTA, CGRRF1, ACTB, GUCY1B1, METRN, GCH1, AKR1C3, GSTP1, ERP44, PEG3, DAZAP2, DDIT3,
CYB5A, PPP1R15A, EIF5, SLC3A1, NDN, MDK, ZNF140, PLEKHF2, ID3, DUSP6, SST, FXYD2, NDUFB5, GPER1, ARMCX1, MCTP1, DIPK1A, ECI2, ARPC4, SIRT5, EFHC2, ADD3, WASHC3, TCEAL1, KLF2,
KRT6A, PFN2, SH3TC1, ASRGL1, CCDC28A, ERCC1, HDAC9, PLP1, ATF3, HOXD3, NTS, CXCL12, RIPOR2, RBKS, RHOB, GADD45B, SRC, PUF60, TMEM47, TSPOAP1, TSC22D3, PHACTR1, FABP7, DRC9, PLPPR4,
JUNB, PTP4A1, FGFR3, UCHL1, CLDN10, CAPG, TMEM231, GATM, AGT, PROM1, SPATA2L, DOK5, ALDH1A1, DNTT, RNASET2, RAB4B, SEL1L3, TUBB2A, NME5, IDH2, VWA5A, GYPC, CHAC1, ADAM28, ARMCX6,
KDM5D, VRK3, DEFB1, LY86, CYBA, RGS4, RELB, BEX4, CSRP1, CRIP1, IFT46, CITED2, IARS2, STMN2, PXMP2, APOC2, RNF167, STX8, EAPP, PPP2R3C, LZTFL1, UGT2B28, SURF1, PTX3, COMMD8,
BBOX1, TAF10, KRT5, HSPA2, MS4A6A, CHMP2B, SPA17, IFT88, ATP6V1D, DCXR, KRCC1, MAFF, GGH, ZDHHC4, ACVR2A, NUDT11, KLF4, PELI2
